# BE-82-TS38_0.1uM

Organism: Homo sapiens
Source: Harmonizome dataset NIBR DRUG-seq U2OS MoA Box Gene Expression Profiles
Set type: drug perturbation
Association: gene-drug perturbation associations by differential expression of gene following drug perturbation
Measurement: gene expression by RNA-seq

Dose=0.1uM, 4-Chlorodiazepam, Peripheral Benzodiazepine Receptor (PBR) Agonists targeting TSPO (Novartis, 1688)

Increased expression (190):
RPS15, FTL, NDUFB10, RPL37A, COX8A, NDUFA11, MLF2, EIF5AL1, COX6B1, ATOX1, RPL28, NAA38, NDUFA3, POLR2E, S100A2, LGALS1, TMEM9, YIF1A, RPL18, HSD17B10, FAU, HMGA1, PSMB6, TIMM17B, SEC61A1,
RPS14, TIMP1, RPS27, RPLP2, UQCR11, MVP, SSR4, ELOVL1, FAAP20, HIGD2A, MT1E, VPS28, P4HB, GDI1, NF2, MAP7D1, S100A6, NDUFA9, PEX14, GSTP1, RPL15, MFAP2, PAFAH1B3, NDUFA13, IMPDH2,
LAMTOR1, SCAND1, WDR46, NDUFS7, RABAC1, MRPL52, UBC, PHPT1, AURKAIP1, BLVRB, HDGF, YDJC, CCND3, SH2D4B, POLR2L, NDUFC2, APEH, PTGES2, SNRPB, RPL18A, TBCB, UQCC3, COX5B, SSNA1, C12orf57,
XRCC1, PSMB3, AGTRAP, ZNRD2, MZT2B, OLFML3, TMEM109, PRPF8, SHISA5, HSD17B11, CST3, KRT17, CYBC1, UBA52, TNIP1, PDGFRB, PYCR1, CALR, CAVIN1, SNRPA, MRPL13, C1QL1, ECI1, RAD9A, CTSA,
CPA4, AXL, BCAR1, MTFP1, MICOS13, BOK, TMEM214, SNRNP200, SNX8, CCNB1, TAGLN2, RPL41, PRAF2, COMMD4, ATP5F1D, LAMTOR4, MED25, S100A9, SNRPD2, CSNK2B, DOK7, FKBP2, IFITM3, RMND5B, METRN,
PCOLCE, TMEM256, METTL26, RBM38, PTRHD1, SEM1, KLHDC3, MFSD2B, CDC34, KRT75, SELENOW, DNAJB12, MPG, PPAN-P2RY11, RPL35A, TIMM50, CD81, TRIP6, POLR2I, ARC, PDZD2, SPANXB1, ZNHIT1, FES, TRAP1,
RPS5, MYPOP, ARL2, FUOM, ERGIC3, ZDHHC12, MYDGF, GADD45GIP1, BCKDK, EIF3G, MAP2K2, FKBP4, ASL, SYTL1, POLR2C, OAZ1, ISG15, BOP1, NAA10, C19orf81, DTYMK, NOC4L, MFGE8, HYAL2, PTOV1,
SLC25A6, BCL7C, CAPNS1, RPS6KB2, TMEM147, SYNGR1, FIBCD1, TECR, PITPNM1, AP1M1, NCSTN, GSDMD, NPPC, SLC22A17, DNPH1

Decreased expression (234):
EIF1, RPS4X, MTCH1, PRAME, RPL3, RRM2, RPL27A, TPT1, ACTG1, HNRNPAB, HNRNPA2B1, TAF9, MCM3, RPL6, EEF1A1, TARDBP, GNAS, RBM3, DHRS2, FADD, EEF1D, NDN, KTN1, RPL23, SF1,
SRP14, PFDN1, PCLAF, EIF3I, KRT10, CYTH3, TPM1, CYB5A, CNN2, HNRNPD, VIM, PTMA, PGK1, HSBP1, YBX1, TUBA1C, FSTL1, ARL6IP1, GTF3A, RAN, RPL4, MAGEA1, RSL24D1, FHL2, ATP6V0C,
PEA15, JPT2, RPL11, CLPTM1L, ITGAE, ARPC1B, EWSR1, NPM1, MAGED1, CDKN3, EIF4G2, MSMO1, RPL12, CTNNA1, RPL36AL, ANP32B, RAB22A, DNAJA2, RXYLT1, LAMTOR5, ACTN1, SUMO2, COL12A1, PABPC4, PIF1,
RNF123, KPNB1, AP3M1, DBI, CHCHD1, S100A10, RPL10A, CRELD2, TAF13, RPS20, LDHB, FAM168B, XRCC6, LRRC37B, RPL34, ZNF395, CELF1, NFKBIA, RPS23, UQCRHL, PCBP1, SND1, FKBP3, DDB2, ATP5PF,
ERH, SMIM10L1, FRMD5, MAGEA3, EBNA1BP2, IMMT, ALDH9A1, CALM2, SLBP, RPS27A, COTL1, DYNLL1, CCT2, ARPC2, PDIA6, SKA3, CHCHD2, BOLA3, PSPC1, CAP1, EIF2S1, PRDX3, SRPK2, FEN1, SPAG7,
SMAD3, RPL9, C12orf75, RPS17, RPS8, CTPS1, RPS12, DNMT1, FOXD1, OLA1, CDK4, ANXA5, TYMS, PPM1G, PRKRA, TBC1D20, CEBPG, MUSK, CCN2, MRPS7, SRSF3, KCNN4, CCZ1B, HNRNPA1, RPS6,
ZFP64, RPL14, WDR45B, ADAR, SRSF9, SRSF10, MRFAP1, ELAVL1, RPS13, PINK1, EIF3B, PAPSS1, SFPQ, SPATS2L, AFG3L2, NME1-NME2, ARL4D, TMX4, PUS1, NBEAL1, TUBB6, APBB2, POLE3, LRP12, STMN1,
YBX3, CCDC152, PYURF, SF3B6, CALD1, PPIF, GNL3, TMEM268, TOP2B, JTB, RING1, HNRNPM, HAUS8, UBAP2L, BMP4, RPL21, SERPINE1, PEPD, TXNDC5, SMIM12, ILF2, LTAP1, CDC42, HBP1, RNF34,
SPG21, NAA35, AKR1B1, REXO2, SWI5, UQCRQ, AURKA, RAB3B, PRKCH, POLR1A, RBPJ, FBL, CHRAC1, CAND1, NR1H3, RPL19, GGA3, REEP6, COX6C, CCT6A, SNX12, DDX17, SDR39U1, SEC61B, DIAPH3,
SRSF2, AZIN2, BMERB1, CCNL2, MAGEA4, PIM3, E2F6, HINT1, AHCY

Link: https://pubchem.ncbi.nlm.nih.gov/compound/1688
